Set: LJP008 MCF7 24H-UNC0638-0.12
Species: Homo sapiens
Database: Enrichr library LINCS L1000 Chem Pert
Set type: genes differentially expressed after treatment with a drug or compound
Resource: https://clue.io/

Up-regulated or higher (30):
ACAT1, IFI27, SERPINB2, KLF6, FAR2, ITGB1BP1, PROM1, SUB1, PENK, HMGCS2, IFITM1, SDHC, VDAC1, CRP, ENO1, TMSB15A, GATM, IL13RA2, GGH, KRT23, FGB, LYZ, RPS27L, IGHMBP2, SATB1,
ORM1, MYCBP, SLC35F2, ACTN1, CPT1A

Down-regulated or lower (24):
AKR1B1, CD9, CRYAB, CTSZ, CXCL14, CXCL9, FABP4, GABBR2, GPNMB, GPRC5A, HMG20B, IGF1R, IGHM, KIF5B, ODC1, PARD3, PDGFA, SGK1, TAP1, TGM2, TNS3, TTC3, TUBB2A, YME1L1
